Gene list: LJP008 A549 24H-AZ20-1.11
Species: Homo sapiens
Database: Enrichr library LINCS L1000 Chem Pert
Set type: genes differentially expressed after treatment with a drug or compound
Resource: https://clue.io/

Up-regulated or higher (9):
- CDKN1A (cyclin dependent kinase inhibitor 1A)
- FIS1 (fission, mitochondrial 1)
- H2BC12 (H2B clustered histone 12)
- H2BC12L (H2B clustered histone 12 like)
- ID4 (inhibitor of DNA binding 4)
- MKNK1 (MAPK interacting serine/threonine kinase 1)
- NELL2 (neural EGFL like 2)
- SPOCK2 (SPARC (osteonectin), cwcv and kazal like domains proteoglycan 2)
- TFPI2 (tissue factor pathway inhibitor 2)

Down-regulated or lower (16):
- ANXA10 (annexin A10)
- ENPP2 (ectonucleotide pyrophosphatase/phosphodiesterase 2)
- FKBP14 (FKBP prolyl isomerase 14)
- GREM1 (gremlin 1, DAN family BMP antagonist)
- IGF2BP3 (insulin like growth factor 2 mRNA binding protein 3)
- IL6ST (interleukin 6 cytokine family signal transducer)
- MT1M (metallothionein 1M)
- PDGFRA (platelet derived growth factor receptor alpha)
- PRSS3 (serine protease 3)
- PSAT1 (phosphoserine aminotransferase 1)
- RNF128 (ring finger protein 128)
- TIMP3 (TIMP metallopeptidase inhibitor 3)
- TSPAN13 (tetraspanin 13)
- VCAN (versican)
- VDAC1 (voltage dependent anion channel 1)
- VEGFA (vascular endothelial growth factor A)
